# CRCGN015_MCF10A.TP53.M_24H:N06

Organism: Homo sapiens
Source: Harmonizome dataset Carcinogenome Chemical Perturbation Carcinogenicity Signatures
Set type: small molecule perturbation
Association: gene-small molecule perturbation associations by differential expression of gene following small molecule perturbation
Measurement: gene expression by L1000 assay

naphthalene 11.03 um perturbation at 24 h in MCF10A.TP53.M (Carcinogenome)

Increased expression (16):
E2F2 PEX11A SSBP2 OXSR1 KIF5C SYNGAP1 ACAA1 STK10 FJX1 COL15A1 NOSIP MKNK1 JAK1 ABL1 CYP4F8 ACSS3

Decreased expression (22):
- DHRS7 (dehydrogenase/reductase 7)
- ADH5 (alcohol dehydrogenase 5 (class III), chi polypeptide)
- BPHL (biphenyl hydrolase like)
- HOXA5 (homeobox A5)
- SUPV3L1 (Suv3 like RNA helicase)
- ELAC2 (elaC ribonuclease Z 2)
- RBM34 (RNA binding motif protein 34)
- FPGS (folylpolyglutamate synthase)
- TOMM20 (translocase of outer mitochondrial membrane 20)
- ACOT13 (acyl-CoA thioesterase 13)
- GGPS1 (geranylgeranyl diphosphate synthase 1)
- DDX50 (DExD-box helicase 50)
- CRTAP (cartilage associated protein)
- MTERF3 (mitochondrial transcription termination factor 3)
- RPS5 (ribosomal protein S5)
- CD81 (CD81 molecule)
- LARP7 (La ribonucleoprotein 7, transcriptional regulator)
- EXOSC9 (exosome component 9)
- TNFAIP8L2-SCNM1 (TNFAIP8L2-SCNM1 readthrough)
- PSMD2 (proteasome 26S subunit ubiquitin receptor, non-ATPase 2)
- INTS5 (integrator complex subunit 5)
- STYXL1 (serine/threonine/tyrosine interacting like 1)
